ELF4 KO MOUSE GSE15324 CREEDSID GENE 2838 UP
Mus musculus (genes given as human orthologs), ChEA3 benchmark signatures

Content: genes that go up after a single transcription factor is knocked out, knocked down or overexpressed (GEO study)

Genes (384):
KLHDC3, NDUFS7, DAPL1, NCF1, TCP1, TRIM56, PSMC4, ACADM, RNF145, CD9, NOP10, TFG, PRDX2, JAK1, SETX, CD3E, SLC12A7, LACTB, UNC5CL, PTBP1, KDM3A, EIF3I, PAICS, TMEM259, ATF7IP,
ANO6, LYPD6B, PLEKHG2, CBFB, BAIAP3, CD96, LUC7L3, CHORDC1, EMG1, SGK1, IGLC2, ABTB3, SRP68, ARHGEF1, H2AZ1, KPNA4, HDAC11, SELPLG, PARP9, KLHDC2, SPN, RPN1, SELL, JCHAIN, CDK5RAP1,
HCST, SERF2, GPR18, SRSF4, CARD6, GNB2, PTPN6, PBRM1, PREX1, SPTSSA, VDAC2, ATP5F1A, SPCS1, TENT4B, CCM2, RASA3, ITM2A, WIPF1, PABPN1, SSH2, RPL10A, PTPN22, NDUFV1, H3-3A, FRMD8,
CCL5, BCL11B, S100A9, HMGN1, SUMO1, STMN1, GNAI3, CDK4, KLF2, SELENOP, SBK1, LDHA, NKG7, HNRNPA3, DCAF11, RBBP4, HIGD2A, TCP11L2, CD28, FEN1, ARHGEF18, ATP5MC3, IMPDH1, CTNNB1, PSME1,
NSFL1C, PRKAR1A, AGO1, GRAMD1A, POM121, NPM1, S100A8, FAM117A, FAM107B, PLAAT3, LBR, AHCY, LAMP1, LSP1, RTN3, DEGS1, MCTS1, SEMA4A, FLNA, DNAJC15, GIMAP4, COX4I1, CDC25B, SARAF, PLD3,
RPS25, AP2M1, AP1M1, GPS1, KBTBD2, RPL36A, NEK9, ARL4C, EIF4A2, DMAC1, RTCB, ST6GAL1, KLRD1, COMMD4, APRT, ATP11B, CTSW, ELOVL5, GZMA, VPS28, GTF2I, NLRC5, SMAD4, SNAP47, LAMTOR3,
PSMB9, CCNE1, NRIP2, FYB1, YBX3, PRPSAP1, ETS1, SASH3, SMC4, EMC3, PIGP, IFI35, IL7R, SPTAN1, TPM4, SNX17, RANBP10, ZMPSTE24, LEPROTL1, NUP153, CIAO1, NDUFA6, MOGS, CACYBP, DOCK2,
CD7, SELENOW, TENT5C, PSMB5, PIK3IP1, PIK3CD, EMP3, UNC50, TSPAN13, TNFRSF25, DBP, PRPF8, PCNA, EIF4B, CXCR6, LAPTM4A, CD8B, P4HB, PPIB, CCT5, VDAC3, MAST3, NAXD, NFATC3, GRN,
BANK1, MRFAP1, HOPX, EIF3D, TALDO1, ARL6IP1, RAP1B, ACTG1, TWF2, CD74, FTH1, PGK1, ADNP, TNKS2, SLC44A2, DGKA, AKAP11, GRAMD2B, CIAO2B, DTX3L, PRKCH, GABARAP, LARP4B, CTSE, FNTA,
ATP1B1, PTPRCAP, ATP1B3, TRIM25, KCNN4, BTG1, HSD17B4, SORL1, PSMA5, WDR82, LAT, KPNA2, SP1, S1PR4, IFI27, ACOT9, DNAJC8, MRPS16, PCBP1, OAT, RTP4, HP1BP3, CTBP1, IL18R1, COMMD5,
CASP2, PRELID1, S100A10, APPL2, EOMES, DNAJA1, ATP5F1D, TENT5A, POLR2B, GPX4, HMOX2, CD6, TRIM59, PTP4A2, N4BP2, RHEB, HSPD1, FAM32A, IFNGR1, PSENEN, CCT6A, FLOT1, FAM168B, FAM234A, RRAGC,
GIMAP3P, BLMH, USE1, DDX17, MARCHF6, TMEM131, MYLIP, CTSD, CTDSP2, DAP, PLAC8, ATP5F1B, CYB5A, DHX15, TBCA, CYC1, RBBP7, IKZF1, CLK1, MDH2, MSN, CPNE1, PAIP2, RNF7, NGLY1,
EIF3F, RABGGTB, BEX3, PARK7, KLHL6, SEPTIN9, TBC1D10C, SNIP1, SUMO2, ARID5A, BACH2, ITM2B, HAX1, SNRK, ADAT2, PSMD3, EPC2, CDC42SE1, GOLGA7, ENC1, RPA1, DNAJC9, STAT4, NPTN, GID8,
PDE2A, CXCR3, YWHAQ, UBA2, ARHGAP9, RRAS2, ATP6V1D, PRKCQ, EIF3G, RNF38, HNRNPK, SESN1, LEF1, GBP2, NDUFB11, FAM78A, HINT1, STAT1, LLGL1, CTDP1, RAPGEF2, CHSY1, YPEL3, MCUR1, LCK,
F2R, PSMB3, ATP6V1G1, MCL1, TIPE2, UNKL, ANAPC5, CD5, DVL1, TTC13, CRLF3, TMEM71, NSUN2, RNF187, BTLA, G0S2, PPIC, SEMA4F, NDUFV3, WNK1, CST7, STK10, COPS9, PPP1R13B, PSME2,
RGS10, ITGAE, RFX5, GVINP1, AKR1A1, GMFG, CALM2, PDE3B, SRP9
